SD-6-035-B4
Homo sapiens, Enrichr library LINCS L1000 Chem Pert Consensus Sigs

Set type: genes differentially expressed after treatment with a drug or compound
Resource: https://maayanlab.cloud/sigcom-lincs/#/Download

Up-regulated or higher (248):
ADAR ADGRF5 ADH5 AEBP1 AGPAT5 AIM2 ALDH18A1 ALG8 ALOX5AP ANO1 ANOS1 ANP32A ANXA3 APBB2 AREG ASAP2 ASPN ASXL2 ATMIN AZU1 BAG1 BEX3 BHLHE41 BICC1 BIRC3
BNC2 BRCC3 BST2 C7 CAD CARD10 CAVIN1 CD38 CD93 CDC123 CDC42EP3 CDC42EP4 CDC6 CDH11 CEACAM1 CEACAM5 CEACAM6 CEACAM7 CELSR1 CHIT1 CLIC5 CLNS1A COL10A1 COL5A1 COQ2
CPA3 CRIM1 CRYBG1 CTSG CXCL11 CYBB CYP4B1 DCN DDX1 DHCR24 DLG5 DNAJA3 DNAJC7 DNMBP DTL EDEM1 EFEMP1 EGFL6 EHD2 EIF1AY EIF5A EMP3 EPCAM ERLIN1 FAM120A
FBLN1 FBLN5 FGFR4 FGG FIS1 FKBP11 FOXO1 FXYD3 G3BP1 GAS1 GATA6 GMPR GOLM1 GPR183 GPX2 GSTT2 GTF3C2 HERC6 HNMT HTR2B ICAM2 IFI16 IFI44L IFI6 IFIH1
IFIT1 IFIT3 IGF1 IGFBP4 ISLR ITGAM ITGB1BP1 ITGBL1 JAG1 JCAD KCTD12 KCTD5 KDELR3 KDM5D KIAA0930 KIF5B KRT13 LAMA4 LAPTM4B LAPTM5 LIMCH1 LRIG1 LRRC15 LUM LY96
LYPD1 MAGED1 MATN2 MCM10 MCM2 MCTP1 MDK MECOM MEIS2 MGP MLPH MMP12 MMP7 MNDA MORC4 MPZL2 MS4A4A MSH6 MXRA5 MYB MYH10 MYH11 MYH6 MYO5C NAT10
NAV2 NCAPD3 NEFH NFE2L3 NID1 NME4 NOTCH2 NSDHL NUP62 NXF3 NXN OAS2 OGN OMD ORM1 OXA1L P2RY2 PAEP PALMD PBX1 PBX3 PCYOX1 PDE9A PDGFRA PDZD2
PFAS PHF2 PLA1A PLAC8 PLN PNMA1 PODXL POSTN POU2AF1 PRMT1 PRPF31 PRSS21 PTGIS PUM3 PUS7 QDPR RARRES2 RASSF2 RET RGCC RGS1 RNASEH1 RPS4Y1 RRM2 RRP12
RSAD2 RUNX1 SAMM50 SFRP4 SH3TC1 SHB SHCBP1 SLC26A2 SLC35B1 SLC35F2 SLC5A6 SLC7A7 SLIT2 SMCO4 SNX7 SOX11 SOX9 SPINK1 STAR SULF1 SYNPO TACC1 TGM2 TM4SF1 TMEM131
TMEM97 TMPRSS3 TNFSF10 TNS3 TRIM14 TRIM16 TSLIG3A TSPAN8 TSPO TWIST1 UBAP2 UBE2G2 UBE2S UNG USP7 VPS28 VWF WWC1 YME1L1 YTHDF1 ZCCHC24 ZKSCAN1 ZW10

Down-regulated or lower (243):
CREM, ZC3H12A, ATXN1, TOX, JUND, SRC, GLYAT, ADCY2, AMIGO2, PTPN4, BBOX1, CDKN1A, MYBL1, DEFA6, ANPEP, ITK, TP53BP2, MAGEA6, EFHD2, GPR37, AGT, UCP2, IFRD1, CEP57, CHGB,
FRZB, MKNK2, GDF15, FCGBP, ADA, EDNRB, TPD52L1, CD36, CNPY3, REG1B, ACTA1, PXMP2, NMU, DNAJB2, MT1F, PKM, LGALS3, PIK3IP1, S100A8, CHAC1, CALB1, NUP85, HSPA6, TBC1D15, TGIF1,
FAXDC2, F3, CCNG2, ATF3, POLR1D, SLC17A3, PRUNE2, APBA2, PCK2, TENM1, PRP4K, TMEM47, SLC38A1, PROM1, CA2, PIPOX, CKB, NELL2, GAS7, NDRG1, MAT2A, ETNPPL, CADM1, CACNA1A, GOT1,
RHOBTB3, RIMS3, CRISP3, GATM, STC2, SSBP3, GNAS, ANGPT1, HYOU1, TUBA4A, GBA3, SCRG1, CXCL14, CAMSAP2, LCN2, DNAJB6, SLC4A4, PAX6, SH3GL2, HMOX1, TSPAN13, AQP3, PSD3, MAP7, CXCL12,
SLC17A7, PBLD, MT1H, IFITM1, CEMIP, GRB14, FHL1, SC5D, MINK1, CRYAB, MKNK1, UGP2, PLVAP, CRLF1, PPP1R15A, REG3A, MICB, SASH1, SLC39A8, RNF167, CHN2, CD8A, SLC38A2, ITGAV, LYPD3,
KYNU, CTSB, DEFA5, PNRC1, MEF2C, QPRT, S100P, SPINK4, DDIT4, MAGEA12, SLC3A1, MMP9, CDKN2C, IGFBP5, MT1G, HERPUD1, HSPA2, TBCC, C2, LYZ, FEZ1, NRGN, HS2ST1, VNN1, CYP26B1,
EFHD1, RCAN2, SLC19A2, COL4A5, MAN1A1, AKR7A3, JUP, SDC2, CAPRIN2, IER3, TFF1, SLC25A14, FAM13A, RCAN1, ANGPTL4, COTL1, ZDHHC17, REG1A, GSTT1, PCP4, TMEM183A, RELN, ELL2, CITED2, LYN,
ITM2A, MAGEA3, CPS1, HMG20B, VASP, ACTC1, RAP1GAP2, MT1E, CLDN7, CRYL1, MT1X, RTN2, DDIT3, ADM, DNMT3B, CTH, MT1HL1, SGK1, SST, SERPINB1, ALDOB, LGALS1, FGF13, CLCA1, DAXX,
MPP1, ITGB4, QPCT, WBP2, ZIC1, SELENOT, STC1, CA11, POLR2I, IL32, AQP1, RRS1, RHOB, SH3GL3, SERPINB7, CD3D, CTSC, DIRAS2, GPX3, TES, PXDC1, TGFBI, ANXA1, CDC20, FABP7,
PCK1, TFF3, RGS2, SF3A2, ATP1B2, TPBG, PERP, CEBPB, PDK4, FST, PITPNC1, CBS, TNC, ATP2B2, STAT4, DNAJB9, TMT1A, IMPA2
